Organism: Homo sapiens
Source: Enrichr library LINCS L1000 Chem Pert
Set type: genes differentially expressed after treatment with a drug or compound
Resource: https://clue.io/

Up-regulated or higher (72):
- AASS (aminoadipate-semialdehyde synthase)
- ALG12 (ALG12 alpha-1,6-mannosyltransferase)
- APOA1 (apolipoprotein A1)
- APOE (apolipoprotein E)
- APRT (adenine phosphoribosyltransferase)
- BCL7C (BAF chromatin remodeling complex subunit BCL7C)
- CAPN10 (calpain 10)
- CAPRIN1 (cell cycle associated protein 1)
- CCDC144A (coiled-coil domain containing 144A)
- CCDC30 (coiled-coil domain containing 30)
- CCND2 (cyclin D2)
- CEP68 (centrosomal protein 68)
- CFAP68 (cilia and flagella associated protein 68)
- CHAC1 (ChaC glutathione specific gamma-glutamylcyclotransferase 1)
- CLU (clusterin)
- CPSF4 (cleavage and polyadenylation specific factor 4)
- CUL4B (cullin 4B)
- CYLD (CYLD lysine 63 deubiquitinase)
- CYP1A2 (cytochrome P450 family 1 subfamily A member 2)
- DCAF11 (DDB1 and CUL4 associated factor 11)
- DLGAP2 (DLG associated protein 2)
- DNM1L (dynamin 1L)
- DTX2 (deltex E3 ubiquitin ligase 2)
- DYNLT3 (dynein light chain Tctex-type 3)
- ECPAS (Ecm29 proteasome adaptor and scaffold)
- EI24 (EI24 autophagy associated transmembrane protein)
- ENSA (endosulfine alpha)
- FERMT2 (FERM domain containing kindlin 2)
- FOXM1 (forkhead box M1)
- FSD1 (fibronectin type III and SPRY domain containing 1)
- GAPDH (glyceraldehyde-3-phosphate dehydrogenase)
- HBB (hemoglobin subunit beta)
- IMPDH1 (inosine monophosphate dehydrogenase 1)
- INF2 (inverted formin 2)
- ITGB1BP1 (integrin subunit beta 1 binding protein 1)
- ITIH4 (inter-alpha-trypsin inhibitor heavy chain 4)
- ITPR1 (inositol 1,4,5-trisphosphate receptor type 1)
- KLF9 (KLF transcription factor 9)
- KLHL26 (kelch like family member 26)
- LRPAP1 (LDL receptor related protein associated protein 1)
- MACO1 (macoilin 1)
- MAPK1IP1L (mitogen-activated protein kinase 1 interacting protein 1 like)
- MIA2 (MIA SH3 domain ER export factor 2)
- MLEC (malectin)
- NOX1 (NADPH oxidase 1)
- NPR1 (natriuretic peptide receptor 1)
- NPR2 (natriuretic peptide receptor 2)
- NR0B2 (nuclear receptor subfamily 0 group B member 2)
- ORC1 (origin recognition complex subunit 1)
- PHKA1 (phosphorylase kinase regulatory subunit alpha 1)
- PIP (prolactin induced protein)
- PIP4K2A (phosphatidylinositol-5-phosphate 4-kinase type 2 alpha)
- PLS1 (plastin 1)
- PRLR (prolactin receptor)
- PRPF18 (pre-mRNA processing factor 18)
- PRR5 (proline rich 5)
- PRSS23 (serine protease 23)
- PTPN21 (protein tyrosine phosphatase non-receptor type 21)
- PWP1 (PWP1 homolog, endonuclein)
- RAB3GAP2 (RAB3 GTPase activating non-catalytic protein subunit 2)
- RTN3 (reticulon 3)
- SIGLEC8 (sialic acid binding Ig like lectin 8)
- SNHG20 (small nucleolar RNA host gene 20)
- SULT1E1 (sulfotransferase family 1E member 1)
- TAF1A (TATA-box binding protein associated factor, RNA polymerase I subunit A)
- TAF5 (TATA-box binding protein associated factor 5)
- TBC1D1 (TBC1 domain family member 1)
- TBXA2R (thromboxane A2 receptor)
- TCF12 (transcription factor 12)
- XPNPEP1 (X-prolyl aminopeptidase 1)
- YME1L1 (YME1 like 1 ATPase)
- ZWINT (ZW10 interacting kinetochore protein)

Down-regulated or lower (68):
ABHD2, ADAMTS2, ADGRB1, ADPRH, AKR1C1, ALPK3, APBB2, APEH, ARHGAP25, ARHGAP35, ARID1A, ASMT, ASRGL1, ATXN7L1, AURKA, BAHD1, BATF, BBX, BNC2, CACNB1, CACTIN, CARMIL1, CASP10, CCHCR1, CCND3,
CD7, CDH4, CENPM, CLDN7, CPS1-IT1, CROCC, CYP3A43, DEPDC5, DR1, DRD1, DVL2, EBF2, FAM13A, FAM215A, FHL1, GABRA4, GDI2, GLP2R, GPATCH8, HCG4B, HEBP1, HINT1, HLF, HLTF, HSD17B11,
IFNA2, LRRC15, MNAT1, NIPSNAP1, NOS3, NTRK2, OPLAH, PGRMC1, PRKACA, PRKAR1B, RFX5, SDHB, SH3BP5, SOX11, SPX, TMEM267, VCAN, YJU2

Gene set: CPC006 HT29 24H-pj 34 hydrochloride-10.0
